Organism: Homo sapiens
Source: Enrichr library LINCS L1000 Chem Pert
Set type: genes differentially expressed after treatment with a drug or compound
Resource: https://clue.io/

Up-regulated or higher (40):
ACSL5, ADD3, ALDH5A1, ANXA10, ARL6IP5, ASAH1, CD36, CD59, CDH1, CDH2, CETN2, CFB, COBL, COL3A1, COMP, CXCL5, FABP4, IFT57, IGFBP3, ITGA7, LEF1, LIMS1, LPL, LYPLA1, MLF1,
NID2, NPR3, PODXL, PROM1, REEP5, RPL37A, RUBCNL, SDC2, SERPINA3, SLC26A2, SLC4A4, STC1, TCF4, TSPAN13, TUBA1A

Down-regulated or lower (115):
TSC22D2, RNF139, SLC19A2, TCIM, KAT6A, NXN, BTG1, GADD45A, USP1, VEGFA, ARF6, IER5, IER2, MCL1, SNAI2, THBS1, ZFAND5, MAFF, SMAD7, ADRB2, SERTAD2, POLR1C, FOSL1, RPP38, TBX3,
PTHLH, ATF3, ADO, PTGDS, CASD1, TFAP2C, HES1, PELO, FHL2, TIMM9, IMP3, CDC42EP4, PEG10, CD24, GDF15, IRS2, LIF, RAP2B, HNRNPDL, INTS6, LDLR, CALB1, CHIC2, CCNA2, DUSP4,
BMP2, SUV39H1, CPE, CITED2, AREG, PTGER4, NRIP1, RGS2, CDKN1B, EIF5, ABL1, SMAD3, FOXO3, MTF2, DUSP6, GATA6, RBM15, CDC25A, DUSP5, MYC, NGDN, FASTKD5, SLC20A1, SERPINE1, EPHA2,
MAT2A, CEBPB, SIK1, PHLDA2, TNFAIP3, CCNF, GSPT2, RND3, BASP1, TIPARP, CDK5R1, RNF19B, WEE1, KRT14, SLC30A1, CYP1B1, PHLDA1, NET1, RRS1, ZFP36L2, PLK2, HOXA5, MSL2, ARHGEF3, SOCS1,
DDIT4, P3H2, NXT1, YTHDF1, BAG5, GEM, SDC4, MED17, NR3C1, NPY1R, NFIL3, AURKA, NFKBIA, IER3, CCL5

Set: LJP006 MCF10A 3H-CGP-60474-1.11
